# ELOVL7

Organism: Homo sapiens
Source: Harmonizome dataset LINCS L1000 CMAP CRISPR Knockout Consensus Signatures
Set type: gene perturbation
Association: gene-gene associations by differential expression of gene A following perturbation of gene B
Measurement: gene expression by L1000 assay

ELOVL fatty acid elongase 7.  (NCBI Entrez Gene Database, 79993)

Increased expression (250):
RNF167, CXCL1, HMGCS1, CALB1, PDZK1IP1, AOC1, AQP3, BASP1, LCN2, PI3, DST, SPOCK1, SLC12A2, EIF5, PCDH9, TGFA, DACH1, CXCL8, NEBL, CLTB, S100A9, GNAS, DPEP1, BMP4, KLF4,
PCP4, TLK2, HSPA1A, NDRG1, PAN2, HSPA2, CXCL3, IPO13, DNAJB2, S100A10, LRP4, TMEM176B, KCNJ16, GPRC5A, RELB, CEMIP, LTF, PSAP, ALDH1A3, POU2AF1, KRT6A, OLFM4, RAD23B, PLBD1, HMGA1,
KRT6B, SERPINB6, MKNK2, S100A7, S100A11, INHBA, SPATS2L, CA12, BMP7, CSGALNACT1, REG1A, MVP, S100A8, SLC7A5, LAMB1, HS2ST1, LYPD3, MMP12, ISG20, MYO5A, ITGB4, COL9A2, ABLIM1, TFF1, RHCG,
GPNMB, CD27, TRIM29, FGFBP1, MAN1C1, ZYX, SLC6A14, INPP4B, SPRR1B, FCGBP, STXBP2, ZNF91, CARMIL1, KLK10, CEACAM5, SPRR3, BCL3, ETHE1, PRUNE2, TMEM176A, COCH, SPATA20, AGR2, SPRR2B, MAF,
CAST, BLNK, CST1, GPI, GABARAPL1, FBN2, COL17A1, MAL, PTHLH, ASS1, PTGER4, TP63, SERPINB2, ACTMAP, NTRK2, PIEZO1, JUNB, CST7, RRP12, GPSM3, TCN1, CLASRP, CIAO3, S100A2, QSOX1,
CNTN1, YBX3, MINK1, MAP2K2, HSPB1, FOSL1, GARS1, EFHD2, ZSWIM8, TPCN1, CARM1, PRKCA, NELL2, DSG3, S100P, TGFBI, SOBP, QPCT, TACSTD2, KLK11, RND3, IRS2, RCAN1, DDR2, BRD4,
IGFBP6, KLF7, ECM1, LEFTY1, KRT15, ERP29, KRT14, TNIK, CSTA, EEIG1, NEFM, CD320, TNFSF13, MT1X, PGAM1, TESC, CD79A, ROBO1, LOXL1, KDM5D, IFRD1, NT5DC2, CRYBG1, SSBP2, FBP1,
PRF1, ARAP2, RALGDS, DEFB4A, GRN, ARID5A, S100A12, PGAP3, ABCF1, IL33R, TARS1, CSRP2, TUBB2B, PSMD4, VDAC2, PKM, MMP7, APOD, ABHD5, DEFA5, NFKB1, DEFA6, USP3, SPRR1A, FSCN1,
SGK1, PCCA, ZMAT3, KRT16, HOMER3, TNIP1, CXCL5, CD37, AHNAK2, ARHGEF18, MAOA, SPINK4, VEGFA, IL2RG, STAG3, MARCKS, CLIP2, PABPC4, FUT3, ARL4A, MAZ, SPRY2, BCAS3, CD44, HSD11B2,
UNC45A, BRD2, ECPAS, STC1, STARD3, PDZD8, HIP1R, KCNQ1, TNC, SH3GLB1, TAPBP, NADSYN1, FBXL7, DNAJC6, LPIN1, ZC3H12A, RNF43, MMP3, DNMBP, APBA2, MAP7D1, H2BC5, ABCC5, YBX1, CSK

Decreased expression (250):
DNAJA3 SCGB2A1 SPON1 ENPP1 SLC26A2 TSPAN13 COL11A1 FXYD6 TMSB15A ASPN POLE2 DAPK1 NPTX2 ADH1B BST2 LUM FGFR3 SOX17 APOB NNMT CDH1 ABCC4 SST RPS5 LEPROTL1
ABCD3 CPB2 GPX1 COMMD10 ANKRD46 DMAC2L LAPTM4B SERPINB9 VPS35 CPB1 AKAP7 CCK APOA2 RBX1 MAD2L1 LY6E ARID4A TSPAN6 CD36 OLFM1 SLC30A1 ASF1A HPF1 RMI1 PLK1
MYBPC1 CNN3 THBS1 FKBP1B AHSG RBBP8 TNS3 ESR1 TMEM126B NPY1R HAPLN1 ADIPOQ LCP1 HS3ST1 TIPRL ARL6IP1 DYNLT1 DLK1 DCPH1 DPY19L4 SPC25 MSX1 BEX1 PAPSS1 ECHDC3
MRPS28 PEX3 TSC22D1 STEAP1 SSPN APOA1 ID4 ISYNA1 MAT2A HMGB3 ADAM28 MN1 NANOG TTR SEH1L RPA3 C3 ADH5 DLGAP5 ZBTB18 AKR1C3 ELN KCNE4 OIP5 WDR7
CRYZ SCRG1 LRRC17 MFAP2 COMMD8 IL1R1 MSH2 SLC39A6 NEIL3 MAGED1 TIMP3 RAD51AP1 PTTG1IP TNNI2 SELENOP CP CASP8 CXCL10 DCK SUB1 GSTA1 CCNB1 F2RL1 TRMT11 TMEM14B
DDX21 PUDP MUC16 GUSBP3 RBM3 STAT3 RUFY3 PLIN1 RPRD1A PIKFYVE PRKAR2B PBX1 SNRNP25 LMAN1 EPAS1 ST6GALNAC5 HNMT MECOM EREG DUSP11 PXDN PLA2G2A TASOR2 NDUFB6 ATP6V1C1
FABP4 EMX2 TAF9B RUVBL1 TRAPPC8 RAB20 KLF5 UGT2B28 SHQ1 TBL1XR1 COL10A1 SLC38A4 GUCY1B1 TMEM70 MSANTD2 GMFG HNRNPA3 TMEM47 F3 TOB1 RBFA CALD1 ID2 LRRC15 HMGN3
CRIP2 CETN3 IMPA2 RDX APOBEC3G SOX9 CREBZF FUBP1 CHEK1 GET1 IRF8 DEPP1 ARMC1 FGA NEK2 ADAM10 C6 TFDP1 SERPINA6 APOC3 KIF14 GINS1 HOXB2 FRZB BTG3
CDCA3 SCGB1D2 BCL11A GPX3 ORM1 RIPOR2 NTS RAB4A ETS2 SLC38A2 CYP3A5 KRT19 KIF20A PPP1R1A FKBP14 NCAPD3 GAS1 PANK3 MMP2 STRN3 EEF1A2 NUP43 TMEM14A SKP1 PKP2
SERTAD3 HSPA13 GEMIN2 LACTB2 PJA2 TMEM50B MGST2 FAM216A MMP11 ACTR10 PPP1R3C PTER CD40 EPCAM SNX5 KRT23 MSLN POLR2D RCN2 PCK1 WT1 PLS1 SLN TARDBP APOH

Link: https://ncbi.nlm.nih.gov/gene/79993
